Organism: Homo sapiens
Source: Harmonizome dataset RummaGEO Drug Perturbation Signatures
Set type: drug perturbation
Association: gene-drug perturbation associations by differential expression of gene following drug perturbation
Measurement: gene expression by RNA-seq

Increased expression (1116):
SARS1 RBM22 EMC8 FBXO28 CDKN1B USP53 TNFRSF10B OSTM1 RC3H2 ASB6 ADPRH MMP14 GGPS1 KDM4A SMCHD1 RB1 LRCH3 EMC7 VSIG2 SENP1 PSPH AVIL SETD2 ZFAND3 RP9
YPEL3 SDCBP2 MEOX1 PRPF3 CLHC1 TMEM185A LACTB MSANTD2 GZF1 SH3GLB1 ZNF197 STK24 RNF146 TEPSIN TRIM11 RNF138 CCDC91 BAZ2B YLPM1 MKLN1 DRAM2 ZNF280B CFAP44 BRAF STRIP1
NDE1 USP9X YIPF6 VPS4B CDADC1 ZNF512B TMEM116 RFK HECTD4 PILRB TMEM183A MORC3 SNX11 MRPS30 SUPT7L ZNF461 USP33 NRBF2 METTL4 KDM2A THAP2 BLTP1 NT5C3A YY1 PCGF5
TLK2 RAB6B PROSER1 ZNF501 ZBTB44 SLC38A1 EPB41L4B MYO5B TP53BP2 RGS5 CAMSAP1 HABP4 SRSF8 FZD7 ERCC4 SELENOF CYLD RRAGC ANKRA2 AK9 ITM2C EBAG9 SKIL BCL10 IER2
ZBED5 RBKS HSPA4 UNC5CL CHMP5 RYK RAB31 BTAF1 CD96 ZNF740 PPP1R15A CAB39 HCFC2 UTP18 CLIC4 UBALD2 ATF3 COMMD3-BMI1 WASHC2C TBX10 LZTS1 C8orf33 CARS1 SOS2 ZBTB34
PPIH LLPH NDUFB5 PAWR DCAF7 PIK3C2A MEF2B RAD50 WIPI1 ACRBP TMEM242 UHMK1 PCIF1 YIPF4 POLG2 PSMD5 ORC4 SNW1 HOXA11 MGAM TMEM59 GDNF HOMER2 NIF3L1 OAS1
ATAD1 UPF3B CAV1 MAPKAPK2 WASF3 LATS1 NR1D1 CCDC7 TBC1D23 KIF2A HSPE1-MOB4 TXNL1 GTF3C4 TUG1 S100Z SINHCAF TWF1 PLPBP APOE CCDC112 ITPRID2 CCDC92 VAMP3 UBAP1 MVP
STAU1 STK17A CIPC ATE1 TBCEL MAX RAB35 SLC30A1 ARK2N SLC44A5 ARSK PPWD1 UBXN2A COXFA4L2 NUP88 PARN KICS2 GALK2 CMTR2 PAPPA2 PLGLB1 MARS1 CLDN15 PHF8 DNAJB6
RAD23B PILRA ZNF367 KIFAP3 MCL1 HMMR ZNF75A RABGAP1 PPP6C KPNA5 CLK3 H2BC11 ABCC2 PIERCE2 ZMIZ2 DMRT3 SAP30L CCDC51 SELENOS RAB10 CWC15 OTUD4 ODF2L VBP1 TAF3
BACH2 UPP1 IFT57 ZNF207 TRAFD1 CD164 ZNF420 TMEM123 CIART NT5C2 CABLES1 GPN2 ROCK1 MMADHC YPEL5 MARCKS SAMTOR MED30 TRIB1 PLEKHM3 RBAK-RBAKDN RHOH SRP19 GPAT3 SCYL2
ZNF202 CX3CR1 FURIN ERGIC1 DNAJB14 ELK4 JAK1 CXCR5 PARP8 NR3C1 SLC38A12 PPP1R15B TNRC6C KCND1 UHRF2 POLR2M IFRD1 RYR3 TPRG1L GTPBP10 BTG1 TNFAIP1 MAN1C1 SLC2A13 IRAK2
CD8A EXOC4 ZCCHC8 TCAP YAF2 ABRAXAS2 STX7 GOLGB1 LSM14A TGOLN2 HEBP2 TXLNB PGM2L1 CCDC50 TMEM126B GTF2H1 XRCC4 OGFRL1 APPBP2 TADA2B TIAM2 ZKSCAN4 ARHGAP31 NEK9 RNF6
PANK2 LEMD2 CFAP418 COMMD2 SMPD1 RAB12 SENP6 TCP11L2 NKAP ANK2 SMAD4 NGRN H2BC4 DRP2 FNIP1 ATOSA UBXN2B QRSL1 RIOK3 RYBP UBE2D3 PIGK AARS1 MAML1 TES
SPATA2 N4BP2L1 YPEL2 YES1 THOC2 FAM13B TAF5 RBM38 PURB SETD7 ELMOD3 ZNF436 MIS18BP1 CWC27 SLC25A26 WHR1 BRD1 OXNAD1 SLU7 PAIP2B SOS1 PRR29 TENT4B ADH6 SMAD5
ABITRAM SLC25A38 VEGFA CDK19 DNAJB9 HSBP1L1 GABRR2 VAPA PKN2 LTA SUB1 EIF1 WHAMM CBLL1 TBCC SNX6 IL23A UAP1L1 GARS1 ZNF548 RPF1 FBLN5 EAPP GALNT6 SEC62
KCNN4 AFG2B EFCAB7 KPNA1 NMI TMEM50A TENT4A TMCO1 PMF1-BGLAP LRRFIP1 RERG DPP8 UNC50 KMT2B NMNAT1 ANKRD13C RAVER2 GPR19 MARCHF7 SCAF11 CAB39L MIER3 CREBRF FIP1L1 TCEA1
ATG12 TTC9C PTPN2 TERF2 MAP3K2 C10orf143 GOLGA1 TBC1D12 CLOCK SLC22A15 SATB1 ARHGEF6 BRD2 ALKBH3 COL11A2 NBR1 TBCK PIK3IP1 TYW5 LSM6 UTP23 STAG2 DIS3 MRFAP1 ADGRV1
PSPC1 ZNF844 HIVEP1 HNRNPUL2 ACSL1 NBPF12 KCNA3 FAM91A1 SLC67A2 POLR1F PYROXD1 DOCK11 NINJ2 CHMP4C RUNX3 TSLIG2 ZNF532 KRABD5 WAC MAP3K7 NR1D2 FCMR FOXP2 CFAP43 UQCC1
AKTIP OVGP1 COX7A2L NDUFAF6 NFYB PRKAB1 ZNF641 SHLD3 WDR45B SPACDR FCF1 ZRANB3 BBX CEP89 VPREB3 ZNF48 NBPF11 FAM8A1 RANBP2 AIM2 LOXL2 BOD1L1 GIMAP8 ATF5 RMND5A
TMEM243 KBTBD2 OSGIN2 PIGL WDR48 CCDC59 RIOK1 DKC1 TLCD4 MTG2 GORASP1 INPP1 LAX1 VCPKMT ING1 MAGEC2 GALNT3 SH3PXD2A HERC4 UBE2V2 ENPEP RAB2A RBM25 NALF1 VAPB
DENND2D TAPT1 NOP2 BCL2L11 KDM4C SLCO3A1 ACVR1C TMX4 FHIP2A TAF7 RBM41 ERCC6 SH2B3 CSNK1G3 ZNF644 NCK2 PARG HINT3 ZKSCAN8 GTF2IRD2B GNA13 NFKBIZ AIMP1 RALA PPP4R2
GLYR1 KDM6A BCL2 CRBN PRKRIP1 ARRDC2 PRP4K UBFD1 ZBTB1 WDR45 ARHGAP15 LRIF1 YOD1 MED10 SMAD7 RNF149 ARHGEF37 ATXN2 DNAI4 RAB11FIP2 BROX CSTF2T THUMPD2 TNKS2 KPNA4
COLQ FBXL17 CREBBP CFAP161 LIG4 CIRSR VPS50 CEBPG TRIM23 MUL1 TMEM41B TM2D1 PLRG1 SLC25A36 VPS52 PFKFB2 WDR43 MAP3K4 RAB3GAP1 RB1CC1 MTIF2 BMP6 ZBED11 RAB11FIP1 UBE2J1
P2RX7 NTRK2 IFFO1 SF1 ARL8B YTHDF1 SP100 SAP18 KLHL42 KDM7A ANAPC13 ATXN1L COLEC11 C1S QNG1 IFT74 CFL2 CCDC137 ZNF25 ZNF107 ZNF84 ZNHIT6 POMP CMTM6 RAMAC
NR2C2 METTL6 HIVEP2 CPNE9 TPGS1 RAB22A ARHGEF7 ZBTB39 TFAM PPP2R2A EIF2S2 GOLPH3 ADAMTSL4-AS2 FASN TGIF2-RAB5IF ITSN2 AK6 IER5 GARRE1 MITD1 C1orf54 HTD2 UBE2R2 HIPK3 CCNT1
SMIM14 OPTN VAMP4 MEFV LMBRD1 LYSMD2 NSMCE2 L3MBTL3 ERO1B PRKG1 KCNH8 SLC3A2 SLC25A21 KRR1 NOL7 MKRN1 SLC6A9 SPARCL1 RNF19A ZNF148 ZMYM2 TRIB3 IRF3 DNTTIP2 ZDHHC2
FAM199X H4C15 PURA RBBP6 LTN1 MBD4 CCZ1B RPF2 PPP1R2 CDKL3 ATP6V0A2 RSF1 ZNF251 TMED7-TICAM2 SEC14L1 KHDC4 RESF1 ERP44 DPY30 C8orf76 ACOT2 OARD1 ACBD3 RFX3 UBE2K
CAVIN3 LUC7L BUD31 TMEM192 IFNGR2 IFI16 ATAD2B SYF2 SEMA3D RSL24D1 TOGARAM1 RNF135 TRIM4 MED6 BMAL2 TARS1 MOB4 EPC1 KLHL24 ZZZ3 CTNND1 RRAS2 BIRC2 RNF38 GPATCH2
PPP4R3B EPC2 LGALS3 C12orf60 YWHAZ EIF2B2 MTX2 RPAP2 NSMCE3 POLR2K UBA3 LPIN1 MTHFD1L GCH1 MPG AKAP3 CCDC28A MTSS1 GNAI3 RASSF8 MED26 H3-7 LARP7 ZNF24 ITPRIP
HNRNPK INHBE GCC2 GNMT PHF20L1 SOX30 H2BC5 NUFIP1 FAM193A SMNDC1 FNDC3A PHLPP2 SLC35B3 MAU2 YARS1 REPS1 BORCS8-MEF2B OAZ3 TNFAIP8 ABCG4 DDIT3 COQ10B CPO ZBTB18 RIC1
KMT5A DPY19L1 NCR3 PLAGL2 H2BC15 NFE2L1 TIPRL TRPM7 EEF1AKMT1 RSRC2 RRH SMURF1 SET GTPBP8 EIF5 OCIAD2 RSRC1 ASB7 RBM44 FBXO33 GOSR1 CSNK1D FAAH2 JAK2 DSCAM
TMEM217 NGDN ACTA2 KANSL1L IMMP2L BECN1 ZNF117 HFE VMO1 MSL3 CCNP STAU2 SLC4A1AP ZFYVE9 RAB14 NSD3 CHIC2 CHMP1B PPP4R3A ATP23 JMY GUCA1B RAD9B NAA30 TJAP1
KMT5B PTP4A2 CDK17 RBM39 SASH3 BKGD CYB5R4 IFIH1 ARFIP1 RNF44 MAP2K4 TMEM31 STX6 LRP12 DNAJB2 CNBP NUTM2E RAB4A RAP1B IL17RE ITM2B HECA DSTYK GPR18 SLC16A4
PINK1 KLHDC10 BBS7 EDEM1 ANKIB1 TMEM269 RNASE7 TTLL11 PDE7B KAT2B NARS1 FUCA2 CGGBP1 ITCH PPIL4 ATOH8 CCDC71L MAF1 FYTTD1 DEPTOR DYNC1LI2 HAPLN2 DUSP28 NR1H3 INPP5K
RPRD1A ARID5A ASH1L DOCK10 AK1 CHKA ZNF326 XRN1 AKAP17A CEP20 MEX3C LUC7L2 CCNDBP1 UPF2 WNK4 ELP4 BLTP3B H1-2 PRELID3A SREK1IP1 SERINC1 CTSS UTP14C DENND5B MAP1LC3B
SRC EFCAB12 LSG1 CRTC3 DHRS7 TBC1D5 SSTR3 CASD1 GABPA TGFBR1 TAF2 ZNF770 CEP57 HOXB3 RNF39 UTP25 SENP7 SNRNP27 DDX39B PLAG1 GCC1 OMA1 VEZF1 PPP1R12A SEPTIN7
HNRNPC COPZ1 IMPA1 CXorf38 RERE LTO1 H2BW2 SMG8 NXF1 CFLAR TRMT44 AGO4 COXFA4L3 N4BP2 NECAP2 PIP4K2C DLG1 ATXN2L AUP1 FUT5 CCDC88C MRPL48 PIK3C3 GRHL1 RNF40
KCNN1 MTMR10 KMO MROH8 B4GALT4 IFT20 STX5 CDKN2AIP ZNF429 JMJD6 ZNF474 SMAD3 RMP64 DENR C10orf88 NSRP1 AFF2 FBXO43 ZNF140 TCAF2 CCDC186 KATNA1 FYRD1 BTBD7 OSBPL2
ZC3H14 SPAG1 CSTF3 NKPD1 FBXO32 TXNIP MSR1 ANKRD10 SLC9B1 AKAP8L CDK13 PSMD6 WARS1 ACYP2 OTUD1 RMC1 HEY2 LRIG2 GKAP1 ZNF382 PNRC1 LILRB2 PHACTR2 BRPF3 MAPK1
MYEF2 IRF2 NCOA7 ZNF578 METTL15 UBA7 POFUT2 NUTM2B TINCR AFTPH ZNF862 CHIC1 NDUFAF2 GPAM SLC38A2 MRPS33 CCDC174 ARFGEF1 PPIG CCPG1 CUL1 RAB5A OTUD5 FAM204A RASSF1
TRIM44 SKAP2 PDRG1 SAFB C11orf58 ZCCHC9 PI15 NLRP4 DYNC1I1 PHAX PGGT1B DNAJB4 TMEM176B HIF1A COL7A1 SMARCE1 HBP1 DDI2 SIKE1 COA8 STX11 KLHL6 MKRN3 WIPF1 PPARA
CLIP1 ZFP69B LYST METTL5 CWF19L2 HYCC2 NDUFA2 RPP30 ARRDC3 PTN OGA LNP1 VPS13B IPO8 CILP2 ZNF441 ZBED6 CEPT1 RHEBL1 ASTL EGLN1 ALG14 COIL USP24 AGER
IRF2BP2 REST QKI TAS2R5 LMO7 SNRPB2 KIF5B KHNYN LCORL TIGAR PATL2 FAIM TMBIM6 TRAPPC8 NUB1 TNNC1 PRPF40A KRT10 FRA10AC1 CCDC30 GSPT2 TRIM21 MXI1 ZC3H8 ZRANB1
TAX1BP1 CFAP73 MRPL58 DAPP1 PCNX1 NAA25 PCF11 TMSB4X ZNF621 MIER1 ICAM1 ZNF622 FERRY3 LOC100533997 H2AC6 FAM133B HRK HEATR4 PRPF38B KIN NEK11 FGD4 SLC7A6OS VPS41 ZFP91
TCERG1 NIPBL TMUB2 CPSF2 NPC1L1 KIAA1958 HPS3 ZNF655 SUPT4H1 RPE ZMYND11 STX8 GPR35 RASSF3 IRF4 STC2

Decreased expression (1680):
AACS, AAMDC, AARS2, AARSD1, ABCA3, ABCB7, ABCB8, ABCB9, ABCC1, ABCC10, ABCF3, ABHD11, ABHD12, ABHD14B, ABHD16A, ABR, ACAA2, ACAD9, ACADVL, ACAP3, ACBD4, ACLY, ACO1, ACO2, ACOD1,
ACOT7, ACP2, ACSL3, ACSM3, ACSS1, ACTG1, ACTN4, ACTR1B, ACY1, ACY3, ADA, ADAM15, ADAM22, ADAT1, ADCK1, ADCK2, ADCK5, ADCY8, ADGRA2, ADGRB2, ADGRG6, ADORA2A, ADSL, AFF1, AFG3L2,
AFMID, AGK, AGPAT1, AGTRAP, AHCY, AHI1, AHSA1, AIF1L, AK2, AK7, AKAP5, AKR1A1, AKR1B1, AKR7A2, AKT2, ALAD, ALDH18A1, ALDH4A1, ALDOC, ALG1, ALG12, ALKBH2, AMER1, ANAPC11, ANAPC15,
ANAPC5, ANGEL1, ANKDD1A, ANKMY2, ANKRD13B, ANKRD27, ANKS6, ANO10, ANO7, ANP32E, ANXA11, ANXA2, ANXA4, ANXA6, ANXA7, ANXA9, AP1B1, AP2A2, AP2M1, AP4B1, AP4M1, AP5B1, AP5S1, APBB3, APEH,
APEX2, APMAP, APOBEC3D, APOBEC3G, AQP3, ARAP1, ARAP3, ARF5, ARFGAP2, ARFRP1, ARG2, ARHGAP33, ARHGAP44, ARHGEF17, ARHGEF25, ARHGEF39, ARHGEF4, ARHGEF40, ARHGEF9, ARL17B, ARMC1, ARMC2, ARPC2, ARRB1, ARRB2,
ARTN, ASAP3, ASB16, ASF1B, ASH2L, ASIC1, ASL, ASTN2, ATG16L2, ATG7, ATG9A, ATOX1, ATP13A1, ATP1A3, ATP1A4, ATP1B3, ATP2A2, ATP2A3, ATP2B4, ATP2C1, ATP5MC1, ATP5MC2, ATP5MF, ATP5PD, ATP6V0E2,
ATP6V1C2, ATP8A1, ATP9A, ATPAF1, ATPAF2, ATRIP, AZIN1, AZIN2, B3GAT3, B3GNT4, B4GALNT1, B4GALT1, B9D1, BABAM2, BAG1, BBS2, BCAN, BCKDHB, BCKDK, BCLAF1, BDH1, BHLHE41, BIN1, BLTP2, BMP1,
BOLA3, BORCS8, BPHL, BRD9, BRI3BP, BRIP1, BSN, BST2, BTN3A2, BUD13, BZW2, C11orf21, C16orf86, C17orf107, C17orf113, C19orf25, C1QBP, C1QL4, C21orf58, C2CD4A, C2CD5, C2orf68, C6orf47, C6orf62, CABLES2,
CACNB1, CALHM1, CALM1, CALM3, CALR, CALR3, CALU, CAMK1, CAMK2B, CAMK2G, CAMK2N2, CAMKK1, CAMKK2, CAMKV, CAND2, CAPN1, CAPN2, CAPNS1, CARHSP1, CARMIL1, CASP2, CATSPERZ, CCDC106, CCDC159, CCDC167,
CCDC187, CCDC69, CCDC71, CCDC74A, CCDC85C, CCDC88A, CCNE2, CCNF, CCNI, CCR5, CCT3, CCT5, CCT7, CD151, CD300C, CD300LB, CD3E, CD9, CD99L2, CDC25B, CDC37, CDC42BPB, CDC45, CDC6, CDC7,
CDH24, CDH8, CDHR1, CDIP1, CDK2, CDK5, CDK5RAP3, CDON, CENPH, CENPI, CENPM, CENPO, CENPT, CENPV, CEP250, CERCAM, CES2, CETN2, CFAP157, CFAP47, CFDP1, CFH, CGN, CGREF1, CHAF1B,
CHCHD10, CHCHD5, CHCHD6, CHD1L, CHD6, CHDH, CHEK2, CHI3L1, CHID1, CHMP4B, CHMP6, CHORDC1, CHRNA5, CHRNE, CHST15, CIB2, CIDEB, CISD3, CISH, CKMT1A, CLASP1, CLCF1, CLCN2, CLCN5, CLIC1,
CLIP2, CLMN, CLN3, CLN6, CLPB, CLSPN, CLU, CMBL, CMIP, CMTM8, CMTR1, CNN2, CNOT12, CNRIP1, CNTROB, COA4, COG4, COL5A1, COL6A3, COLGALT1, COMMD7, COPG1, COPS7A, COQ10A, COQ3,
COQ4, COQ6, COQ8A, CORIN, CORO1B, CORO1C, CORO2A, CORO6, COTL1, COX20, CPAMD8, CPE, CPNE2, CPOX, CPSF4, CPT2, CRADD, CRAT, CREB3L2, CREB3L4, CRIP3, CRMP1, CRTAP, CRYBG3, CRYL1,
CSE1L, CSF2RB, CSKMT, CSRP1, CSTF2, CTC1, CTPS1, CTSC, CTSV, CYB561A3, CYB561D2, CYB5D1, CYB5R1, CYB5R2, CYB5R5, CYBC1, CYCS, CYFIP1, CYP11A1, CYP1A1, CYP2U1, CYREN, CYTH4, D2HGDH, DAB2IP,
DAG1, DAGLB, DARS2, DBI, DBNL, DCAF11, DCAF16, DCTPP1, DCXR, DDB1, DDB2, DDC, DDN, DDX19A, DDX42, DDX56, DECR2, DELE1, DENND6B, DERL3, DESI2, DET1, DGAT1, DGAT2, DGKA,
DHCR24, DHCR7, DHDDS, DHFR, DHRS1, DHRS11, DIAPH1, DIP2A, DISP2, DIXDC1, DLAT, DLGAP3, DMAC2L, DMAP1, DNA2, DNAAF3, DNAJB5, DNASE1L1, DNM1, DNM1L, DNMT1, DNMT3B, DNPEP, DNPH1, DOC2A,
DOK7, DPF1, DPH1, DPH6, DPM2, DPP3, DRG2, DROSHA, DSCC1, DSN1, DTD1, DTL, DTX1, DUSP3, DYNC2I2, E2F2, E2F6, E2F7, EBPL, ECH1, ECHS1, EDF1, EEF1A1, EEF1AKMT4, EEF1B2,
EEF1G, EEF2K, EEF2KMT, EEFSEC, EFNA3, EFTUD2, EHBP1L1, EHMT2, EIF2B3, EIF2D, EIF3B, EIF3K, EIF6, EIPR1, ELAC2, ELF3, ELOVL3, ELOVL5, ELOVL6, ELP6, EMG1, EML3, ENAH, ENO1, ENO2,
ENO3, ENOSF1, ENSA, ENTPD2, ENTPD6, ENTREP3, EPB41L1, EPHB6, EPOR, EPS8L2, ERAP1, ERCC1, ERCC2, ERCC6L, ERFE, ERG28, ERLIN1, ESCO2, ESPL1, ESYT2, EVC, EXO1, EXO5, EXOC3, F2RL3,
F8A1, FAAP100, FADS2, FAH, FAHD2B, FAM111B, FAM120AOS, FAM149A, FAM162A, FAM168A, FAM234B, FANCA, FANCD2, FANCG, FANCI, FASTKD1, FBXL6, FBXO2, FBXO9, FBXW4, FBXW9, FCGR2B, FDFT1, FDPS, FDXR,
FECH, FEN1, FERMT1, FES, FGD2, FGFR4, FGFRL1, FHOD1, FIBP, FIG4, FIGNL1, FIS1, FKBP10, FKBP11, FKBP14, FKBP15, FKBP4, FLAD1, FLNA, FLT3, FMNL1, FN3KRP, FNDC10, FOXRED1, FOXRED2,
FSTL3, FTL, FTSJ1, FUCA1, FUNDC2, FUOM, FUZ, G6PC3, GALE, GALK1, GALNT1, GALNT12, GALNT15, GALNT2, GAMT, GANC, GAPDH, GAREM2, GAS6, GATD3, GATM, GBA1, GCAT, GCDH, GCLC,
GCN1, GCSH, GDF11, GDI2, GDPD5, GEMIN4, GEMIN5, GFI1B, GFUS, GGA2, GGCX, GGH, GINS1, GINS2, GINS4, GIPC3, GIPR, GJC2, GK, GLDC, GLE1, GLG1, GLRX, GLYCTK, GMFG,
GMIP, GMPPA, GNAI2, GNGT2, GNL2, GNL3, GNL3L, GNPDA1, GOLIM4, GOLM1, GOT2, GPD1L, GPR162, GPR176, GPRC5B, GPRIN1, GPS1, GREB1, GRIN2D, GRM4, GSTK1, GSTM4, GSTO1, GSTP1, GSTZ1,
GTF2H5, GTF3A, GTPBP2, GUCD1, GUSB, GYS1, HACL2, HADH, HAGH, HAUS4, HAUS7, HDAC6, HDDC2, HDDC3, HDHD3, HDHD5, HDLBP, HEATR3, HEBP1, HELLS, HERC2, HEXD, HGH1, HGSNAT, HIBADH,
HIBCH, HILPDA, HINT2, HIRA, HMGA1, HMGN4, HMGN5, HMOX1, HMOX2, HNRNPA1, HNRNPA3, HNRNPR, HNRNPU, HPCAL4, HPDL, HPRT1, HSD17B4, HSD17B8, HSDL2, HSP90AA1, HSP90AB1, HSP90B1, HSPA12A, HSPA12B, HSPA1B,
HSPA5, HSPD1, HSPE1, HSPG2, HTATSF1, HYAL2, HYOU1, IBA57, ICE2, ID3, IDH3A, IFI27L1, IFT122, IFT140, IFT22, IFT56, IFT88, IGF2BP3, IKZF4, IL12RB2, IL17RB, IL21R, IL2RB, IL6R, ILF3,
IMMT, IMPDH2, INSR, INTS11, INTS9, IPO4, IPO7, IPO9, IPPK, IQGAP3, IQSEC1, ISG20L2, ISM2, ITGB1BP1, ITGB3, ITGB7, ITPK1, ITPR3, ITPRIPL1, JMJD4, JPT2, JRK, KANK2, KAT14, KATNAL1,
KATNB1, KATNBL1, KCNAB2, KCNC4, KCNQ1, KCTD17, KCTD7, KDELR1, KDM1B, KDM3B, KHK, KIAA0040, KIAA0930, KIF18A, KIF20B, KIF21A, KIF3A, KIF3C, KLHDC9, KLHL22, KNTC1, KPTN, KRABD3, KRT8, KRTAP11-1,
KYAT1, L1CAM, L3MBTL2, LANCL1, LAP3, LASP1, LASP1NB, LCK, LCN10, LCN8, LCT, LDHA, LDLR, LDLRAD2, LDLRAP1, LFNG, LIAT1, LIMA1, LIMK1, LMBR1, LOC112694756, LPAR2, LPCAT3, LPIN2, LRIG1,
LRP5, LRPPRC, LRRC27, LRRC3, LRRC37A2, LRRC51, LRRCC1, LRSAM1, LSM2, LTB4R, LTB4R2, LUZP1, MACF1, MACROD1, MADD, MAN2C1, MANF, MAP3K13, MAP3K21, MAP4K1, MAP4K2, MAPK11, MAPK3, MAPK9, MAPKAPK3,
MAPKBP1, MAPRE3, MAPT, MARCKSL1, MARVELD1, MATCAP1, MBTPS1, MC1R, MCAM, MCCC2, MCF2L, MCM10, MCM3AP, MCM4, MCM7, MDH2, MDN1, MEA1, MECR, MED11, MEF2D, MEGF9, MEI1, MEIS2, MELK,
MELTF, MEST, METTL1, METTL8, MEX3A, MGAT5, MGLL, MGST3, MICAL1, MICOS13, MIEF2, MINDY1, MINDY4, MINK1, MIPEP, MLC1, MLEC, MLH1, MLLT11, MOGS, MORN1, MOSPD3, MOV10, MPC1, MPHOSPH6,
MPHOSPH9, MPND, MPP2, MPP3, MPRIP, MPZL2, MRPL1, MRPL12, MRPL13, MRPL23, MRPL35, MRPL41, MRPS14, MRPS25, MSN, MSRB1, MSTO1, MTA3, MTCH2, MTFMT, MTFP1, MTG1, MTHFD1, MTIF3, MTMR4,
MTOR, MTR, MUC1, MUS81, MUSK, MVB12A, MVD, MVK, MYBL2, MYCBP, MYL6, MYO18A, MYO19, MYO1E, MYO1F, MYORG, MZB1, NAA10, NAA40, NAGA, NANS, NAP1L4, NAT10, NAT14, NAV1,
NAXD, NAXE, NBEAL2, NCAPD2, NCAPD3, NCAPG2, NCAPH, NCKIPSD, NDC1, NDRG2, NDRG3, NDRG4, NDST1, NDUFA7, NDUFAF8, NDUFB10, NDUFS2, NDUFV1, NDUFV3, NECAB3, NECTIN1, NEK3, NEK4, NELFCD, NEMP2,
NENF, NEU3, NFATC2IP, NFS1, NFYA, NGFR, NHSL3, NIBAN2, NICN1, NIT2, NLE1, NLGN2, NME1, NME2, NME4, NMRAL1, NNT, NOCT, NOD1, NOD2, NOL4L, NOL8, NOMO2, NONO, NOP56,
NOP9, NOXA1, NPHP4, NPL, NPM2, NPM3, NPR2, NPRL3, NPTXR, NR2C2AP, NRBP2, NRGN, NRM, NT5C1A, NT5DC2, NT5DC3, NT5M, NUCB2, NUDT1, NUDT18, NUDT3, NUDT8, NUMA1, NUP188, NUP205,
NUP210, NUP214, NUTF2, NXN, OCEL1, OGDH, OGDHL, OGG1, OLFML2A, OPRL1, OR8G5, ORMDL2, OSGEP, OSTC, OXSR1, P2RX6, P4HB, PA2G4, PABIR2, PABPC4, PACS1, PACSIN1, PACSIN3, PAFAH1B3, PAICS,
PAK1IP1, PALB2, PALD1, PAQR4, PAQR6, PARP1, PARVB, PASD1, PAXIP1, PCBD1, PCGF2, PCLAF, PCNA, PCYOX1L, PCYT2, PDCD11, PDCD6, PDE9A, PDHA1, PDHB, PDIA3, PDIA4, PDIA5, PDLIM1, PDLIM7,
PDP2, PDPK1, PDSS1, PDXK, PEA15, PEBP1, PECR, PELI3, PEX16, PEX26, PEX5, PEX7, PFAS, PFKFB3, PFKFB4, PFKL, PFKM, PGAM4, PGAP2, PGGHG, PGK1, PGM2, PHB1, PHB2, PHC1,
PHF7, PHTF1, PI4K2B, PI4KA, PIGN, PIGO, PIGQ, PIGT, PIGV, PIGW, PIK3AP1, PIK3R2, PIP4P2, PIR, PKM, PKN3, PKP4, PLBD2, PLCB2, PLCB3, PLCD3, PLCG2, PLD4, PLEKHG2, PLEKHG4,
PLOD1, PLP2, PLPP5, PLPP6, PLPPR2, PLSCR3, PLTP, PLXNB1, PLXND1, PMEPA1, PMPCA, PNPO, POC1A, PODXL, POFUT1, POGLUT2, POLA1, POLA2, POLD2, POLD3, POLE, POLL, POLR1A, POLR1E, POLR1G,
POLR2G, POLR2I, POLR2J3, POLR3G, POLR3H, POM121C, POMGNT1, POMGNT2, POMT2, PON2, POP7, POTEF, PPA1, PPA2, PPCDC, PPFIA3, PPIB, PPIL2, PPIP5K1, PPP5C, PPP6R2, PPT2, PPY, PRADC1, PRDX1,
PRDX2, PRDX3, PRKCD, PRKCI, PRKCZ, PRKD3, PRKDC, PRMT2, PRMT5, PRMT7, PRNP, PRR5, PRRT3, PRSS21, PRXL2A, PSIP1, PSKH1, PSMA3, PSMA5, PSMB4, PSMB8, PSMB9, PSMC3IP, PSMC5, PSMD14,
PSMD2, PSMD4, PSME1, PTDSS1, PTGES2, PTGES3, PTK2B, PTK7, PTMA, PTPN11, PTPN18, PTPRA, PTPRF, PTRH1, PUM3, PWP2, PWWP3A, PXDN, PXMP2, PYCR3, PYDC1, PYGO2, QARS1, QDPR, QPCTL,
QPRT, QSOX1, RAB11FIP4, RAB36, RAB37, RAB3A, RAB3D, RAB42, RABGGTA, RAC2, RAD51D, RAD54B, RAD54L, RALGAPA1, RAMP2, RAN, RANGAP1, RAP1GAP, RASAL1, RASGRP4, RASSF4, RBBP9, RBFA, RBM12, RBM14-RBM4,
RBM4B, RBMS2, RCC1L, RCOR2, RDM1, REEP1, RELL2, RENBP, RETSAT, RFLNB, RFX2, RFX5, RGCC, RGS3, RGS9BP, RHEX, RHOC, RINL, RMI1, RMND5B, RNASEH2A, RNASEH2C, RNF103-CHMP3, RNF123, RNF20,
RNF213, RNF26, RNF5, RNF8, RNMT, RNPEP, ROGDI, RPL12, RPL27, RPL29, RPN2, RPP25, RPP25L, RPS10, RPS2, RPS25, RPS3, RPS5, RRAGB, RRBP1, RRM1, RRM2, RRP9, RSAD1, RTEL1,
RTKN, RTL10, RUSC1, RUSF1, S100A4, S100A6, SAE1, SAMD9, SARDH, SARM1, SARS2, SCAMP5, SCARB1, SCD, SCGB1D1, SCN5A, SCRN2, SDC1, SDF2L1, SDHA, SDR42E2, SEC14L3, SEC22C, SEC23B, SEC61A1,
SELENOI, SELENOW, SEMA4A, SEMA4F, SEPTIN11, SEPTIN3, SEPTIN5, SEPTIN6, SEPTIN8, SERPINH1, SETMAR, SFMBT2, SFXN2, SFXN3, SGK3, SGMS2, SGSM3, SH2B2, SH2D2A, SH2D3C, SH2D5, SH3BGRL3, SH3D19, SH3GLB2, SHC1,
SHMT1, SIDT2, SIGMAR1, SIPA1, SKIC2, SKIC8, SLA2, SLBP, SLC16A1, SLC16A10, SLC16A13, SLC16A3, SLC1A4, SLC20A1, SLC23A1, SLC24A1, SLC25A1, SLC25A10, SLC25A11, SLC25A15, SLC25A17, SLC25A23, SLC25A39, SLC25A4, SLC25A5,
SLC25A6, SLC26A2, SLC26A6, SLC27A1, SLC27A5, SLC29A1, SLC29A2, SLC2A8, SLC30A3, SLC33A2, SLC35A4, SLC35D4, SLC37A2, SLC37A4, SLC38A5, SLC39A1, SLC39A14, SLC41A1, SLC43A1, SLC43A3, SLC44A1, SLC48A1, SLC5A3, SLC5A6, SLC67A1,
SLC68A1, SLC6A20, SLC6A6, SLC7A6, SLC7A8, SLC8B1, SLC9A3, SLFN13, SLPI, SLX4, SMARCA4, SMARCAL1, SMARCC2, SMC5, SMIM29, SMOX, SMUG1, SMYD3, SNAPIN, SNCB, SND1, SNRNP25, SNRPA1, SNRPD3, SNTA1,
SNX22, SNX29, SNX33, SNX5, SNX8, SOAT1, SOAT2, SOD1, SOD2, SORD, SP8, SPAG7, SPARC, SPATA31H1, SPC24, SPEG, SPHK1, SPIDR, SPNS1, SPOCK2, SPRYD4, SPTBN4, SPTLC2, SRD5A3, SREBF2,
SRMS, SRSF3, SRXN1, SSBP2, SSR1, SSR2, ST3GAL2, ST3GAL4, ST6GALNAC4, STARD9, STAT5A, STAT6, STIMATE, STING1, STK25, STK32C, STMN1, STMN3, STPG3, STRADB, STRBP, STRIP2, STT3A, STX2, STXBP1,
SUCLG1, SUCLG2, SULT1A1, SUMF1, SUMF2, SUOX, SUPT16H, SUSD3, SV2A, SVIL, SYBU, SYCE2, SYNC, SYNE3, SYNGR1, SYNGR3, SYNJ2, SYT7, SYVN1, TACR1, TADA3, TAF6L, TAF9B, TAFA5, TALDO1,
TANC1, TAX1BP3, TBC1D14, TBC1D2, TBC1D22A, TBC1D31, TBCB, TBCD, TBCE, TCF19, TCP11L1, TCTA, TCTN3, TEX19, TEX264, THAP8, THEM4, THOC5, THOP1, THRAP3, THTPA, THY1, TIMELESS, TIMM10B, TIMM8A,
TK1, TKFC, TKT, TLCD1, TLCD3A, TLN1, TLN2, TM7SF2, TMA16, TMCO6, TMED4, TMED8, TMEM101, TMEM106A, TMEM106C, TMEM119, TMEM120B, TMEM129, TMEM141, TMEM143, TMEM145, TMEM14A, TMEM14B, TMEM177, TMEM198,
TMEM200A, TMEM214, TMEM230, TMEM256, TMEM37, TMEM43, TMEM52, TMEM63A, TMEM63B, TMEM94, TMEM97, TMEM98, TMT1B, TMTC4, TMX2, TNFRSF12A, TNFRSF13C, TNFRSF1A, TNFRSF1B, TNFRSF8, TNFRSF9, TNIK, TNS3, TOE1, TOMM40L,
TOP6BL, TP53I11, TP53I3, TPCN2, TPGS2, TPI1, TPM3, TRADD, TRAF3IP2, TRAF3IP3, TRAF7, TRAK1, TRAM2, TRAP1, TRAPPC9, TRERF1, TREX1, TRIM14, TRIM65, TRIO, TRIOBP, TRIP13, TRMT2B, TRPC4AP, TRPT1,
TRPV2, TRRAP, TSEN54, TSLIG3A, TSPAN14, TSPAN32, TSPYL2, TSTD1, TTC19, TTC3, TTC31, TTC39A, TTC7B, TTI1, TTLL4, TTYH2, TUBA1B, TUBA1C, TUBA4A, TUBB, TUBB3, TUBB4A, TUBG1, TULP3, TWF2,
TXNDC17, TXNDC5, TXNRD1, TXNRD3, TYK2, TYMS, TYRO3, UAP1, UBA1, UBAP2L, UBB, UBE2D4, UBE2N, UBE4B, UBL4A, UBQLN4, UBXN11, UCHL3, UCK2, UCP2, UFSP1, UGGT1, UHRF1, ULK4, UNC119B,
UNC13D, UNK, UQCC2, UQCRC1, UQCRC2, URB1, UROS, USP13, USP22, USP5, USP54, UXS1, UXT, VAMP5, VARS1, VAT1, VAV1, VCL, VCP, VDAC1, VDAC3, VEZT, VIPR1, VOPP1, VPS26B,
VPS33B, VPS39, VSIR, WDFY1, WDFY4, WDHD1, WDR13, WDR54, WDR6, WDR76, WDR77, WDR89, WNT10B, WNT5B, XPC, XPNPEP1, XPO5, XPO6, XPOT, XRCC2, XRRA1, XYLB, YARS2, YEATS2, YEATS4,
YIF1B, YWHAG, YWHAH, ZBED1, ZBTB42, ZBTB47, ZC3H10, ZDHHC13, ZDHHC16, ZDHHC24, ZFYVE27, ZHX3, ZMYM3, ZNF138, ZNF215, ZNF438, ZNF512, ZNF559, ZNF565, ZNF580, ZNF584, ZNF587B, ZNF646, ZNF70, ZNF76,
ZNF883, ZSCAN2, ZSCAN5A, ZWINT, ZYX

Gene list: GSE95077_5_v_3_amiloride_human
bm dm disease multiple myeloma cell line kms 12 treated untreated (dmso) vs bm amil disease multiple myeloma cell line kms 12 treated amiloride 0.1 mm 24h (RummaGEO, )
Study: GSE95077
Link: https://rummageo.com/term-search?q=GSE95077
